Organism: Homo sapiens
Source: Enrichr library LINCS L1000 Chem Pert
Set type: genes differentially expressed after treatment with a drug or compound
Resource: https://clue.io/

Up-regulated or higher (199):
AP1G1, UCP2, FOXC1, SQSTM1, TXNIP, QPRT, GULP1, LBH, GOLGB1, SH3BGR, FEM1C, CD55, S100P, ATF3, CCPG1, ATP1B1, FABP4, YIPF6, FADS2, CALCOCO1, ATP2B1, ARFIP2, HBB, ZNF91, OLFML2B,
LYZ, AIF1, NEDD4L, MCOLN1, ERBB4, COL11A1, ME1, FCGR2B, HMGCS1, CPE, PTN, OGA, TM7SF2, TFDP2, CRYAB, ISG20, TPP1, VWA5A, ATP6V1E1, DNAJB9, CBR3, DAB2, SNX11, H3C10, FAM13B,
NEU1, BTG1, F13A1, TSC22D3, BLVRB, CADM1, PPP1R15A, NPC1, CCNG2, SIK3, RRAGD, YPEL5, SAT1, LGALS8, MXI1, AKR1C1, RTN3, ABCA1, GLA, CD36, DNAJC6, PGGHG, HSPBAP1, MSRB1, TUBB2A,
CLU, COXFA4L2, SEPHS2, SCRG1, RNMT, ENPP1, EPM2AIP1, WIPI2, MIR22HG, GPR137B, ARG1, IL1R2, HSPA6, HSPA2, TMEM59, PEG10, ZIC1, CYLD, ALDOC, PSAP, RNF13, CARMIL1, ACKR3, CHMP1B, SELENOP,
MAP1LC3B, RB1CC1, PIP, SC5D, EMC3, DUSP1, EFNB2, RETREG2, H4C8, ASNS, AP5Z1, HERPUD1, TFE3, DYNC1LI2, NUPR1, RYBP, PIK3IP1, ANKRD12, ARMCX3, KLHL21, EIF2AK3, TMEM45A, SULT1A1, RIT1, ENO2,
H2AC6, FOSL2, DRC9, RRAGC, WIPI1, GADD45B, ZNF292, CD14, TFPI, BNIP3L, DUSP3, TUFT1, RLF, DNAJB2, LIN37, PRKCI, CTSA, PBXIP1, UBXN7, GPX3, NIBAN1, HSPA1A, KDM2A, HMOX1, ABHD4,
CARS1, P4HA1, PIK3C2A, FCER1G, SCD, H1-2, ULK1, ATG2A, RAD9A, GABARAPL1, KDELR3, DDIT3, IFRD1, PRUNE1, GLRX, CD163, KLHL24, CYB5R1, STAB1, NCF4, CHIC2, H2BC12, APPBP2, PHF1, MLLT11,
FOLR1, NCF2, FZD7, FADS1, FRS2, WBP2, PLPP3, GADD45A, ATP6V1G1, HBP1, RIOK3, PPM1A, CHAC1, BSDC1, RBP4, SLC2A1, IFI27, FAM117A, P4HA2, HSPB8, FABP7, MTCH1, IST1, CLGN

Down-regulated or lower (160):
ATP5F1D, MAD2L1, SLC25A15, TIMM9, KIF4A, UBE2C, C1QBP, CKS1B, PCLAF, NPM3, CCNF, LAMB1, MYOF, SRI, SUCLG2, CCNA2, CEP55, PSMG1, MRPL12, DLK1, ICMT, PGM1, FERMT1, PRKDC, TIMM13,
ADSL, AKT3, FEN1, MPZL2, MRPL15, ENC1, CCND1, TRIP13, CCNB2, PDE4B, SIGMAR1, JADE2, NETO2, PHLDA1, LDHB, NEK2, SERPINE2, SRM, CENPA, DLGAP5, FAM120A, TFPI2, PLAT, DUT, NHP2,
MALL, MKI67, SPARC, EREG, GGCT, COTL1, MCM4, CAV2, PFKP, ESPL1, BOP1, S100A10, BLMH, MET, RUVBL1, CDCA3, MCM3, MCM2, AKR7A2, IPO5, SRSF6, PCNA, CAD, SHCBP1, H4C3,
NME1, STOML2, LSM6, ABCE1, SNRPE, RRM2, PTGDS, ITGA6, PAICS, VIM, CXCL1, CDC20, KRT81, PTMA, TPX2, SERPINE1, TMX1, CTPS1, MTHFD1, SEPTIN11, SRSF7, MCM5, CDK1, CDK4, MCM6,
CAV1, CCND2, TFDP1, SUV39H1, MYC, CDC25B, NPM1, BUB1, KIF20A, DHFR, ARHGDIB, RRS1, ANPEP, LMNB2, SFRP1, LMNB1, POLR2I, FOXM1, PLAC8, MELK, RANBP1, NOLC1, TUSC3, GINS1, AREG,
GINS2, TUBB, POLE2, MTERF3, STMN1, TMPO, ANP32A, FXYD5, FGFR3, CD44, TYMS, NT5E, RFC3, PLK1, LIG1, OLFM4, TOP2A, LY6E, KIF14, CSE1L, TGFBR2, PSPH, ENOSF1, ZWINT, KRT7,
CA12, BIRC5, FBL, GTSE1, EFEMP1, FABP5, DPYD, IMPDH2, CKS2, IGFBP7

Set: LJP006 MCF10A 24H-withaferin-a-3.33
